Organism: Homo sapiens
Source: Enrichr library LINCS L1000 Chem Pert
Set type: genes differentially expressed after treatment with a drug or compound
Resource: https://clue.io/

Up-regulated or higher (61):
- ABCA1 (ATP binding cassette subfamily A member 1)
- ADAM17 (ADAM metallopeptidase domain 17)
- ALDOB (aldolase, fructose-bisphosphate B)
- AMT (aminomethyltransferase)
- AMZ2 (archaelysin family metallopeptidase 2)
- ANKRD12 (ankyrin repeat domain 12)
- ANKRD34C (ankyrin repeat domain 34C)
- APBB2 (amyloid beta precursor protein binding family B member 2)
- APEH (acylaminoacyl-peptide hydrolase)
- B3GALT1 (beta-1,3-galactosyltransferase 1)
- BATF (basic leucine zipper ATF-like transcription factor)
- BBS4 (Bardet-Biedl syndrome 4)
- BNC2 (basonuclin zinc finger protein 2)
- CACFD1 (calcium channel flower domain containing 1)
- CASKIN2 (CASK interacting protein 2)
- CD40 (CD40 molecule)
- CD47 (CD47 molecule)
- CD81 (CD81 molecule)
- CDHR1 (cadherin related family member 1)
- CLN3 (CLN3 lysosomal/endosomal transmembrane protein, battenin)
- CLN5 (CLN5 lysosomal BMP synthase)
- CMKLR1 (chemerin chemokine-like receptor 1)
- EMILIN1 (elastin microfibril interfacer 1)
- EP300 (EP300 lysine acetyltransferase)
- ERGIC3 (ERGIC and golgi 3)
- ERLIN1 (ER lipid raft associated 1)
- GBE1 (1,4-alpha-glucan branching enzyme 1)
- HDGFL3 (HDGF like 3)
- HNF4A (hepatocyte nuclear factor 4 alpha)
- IL16 (interleukin 16)
- KANSL1L (KAT8 regulatory NSL complex subunit 1 like)
- KAT7 (lysine acetyltransferase 7)
- KCND3 (potassium voltage-gated channel subfamily D member 3)
- KHDRBS3 (KH RNA binding domain containing, signal transduction associated 3)
- LOC100170939
- LYRM1 (LYR motif containing 1)
- MBNL2 (muscleblind like splicing regulator 2)
- METTL4 (methyltransferase 4, N6-adenosine)
- MISP (mitotic spindle positioning)
- NOC2L (NOC2 like nucleolar associated transcriptional repressor)
- NSUN6 (NOP2/Sun RNA methyltransferase 6)
- NUDT7 (nudix hydrolase 7)
- PCCB (propionyl-CoA carboxylase subunit beta)
- PECR (peroxisomal trans-2-enoyl-CoA reductase)
- POLD4 (DNA polymerase delta 4, accessory subunit)
- PROS1 (protein S)
- PRY (PTPN13 like Y-linked)
- PTK2B (protein tyrosine kinase 2 beta)
- RGS10 (regulator of G protein signaling 10)
- RPAP1 (RNA polymerase II associated protein 1)
- RPL18 (ribosomal protein L18)
- SMC1A (structural maintenance of chromosomes 1A)
- STK39 (serine/threonine kinase 39)
- SYNGR3 (synaptogyrin 3)
- TMEM258 (transmembrane protein 258)
- TSPAN3 (tetraspanin 3)
- USP14 (ubiquitin specific peptidase 14)
- VPS26C (VPS26 endosomal protein sorting factor C)
- ZNF148 (zinc finger protein 148)
- ZZEF1 (zinc finger ZZ-type and EF-hand domain containing 1)
- ZZZ3 (zinc finger ZZ-type containing 3)

Down-regulated or lower (17):
ACOX1, ANGPT2, ANK1, AP2S1, ATP9A, CAPRIN2, DHRS2, DNAJA2, DOCK9, DUOX2, DYNLL1, GABBR2, MLLT11, MTCL1, WIPF2, ZNHIT3, ZSCAN18

Gene set: CPC016 MCF7 24H-guggulsterone-10.0
